heparin homo sapiens gpl570 gse12710 chdir
Homo sapiens, Enrichr library Drug Perturbations from GEO 2014

Study: GSE12710
Set type: genes differentially expressed after treatment with a drug or compound
Resource: http://www.ncbi.nlm.nih.gov/geo/

Up-regulated or higher (211):
ZNF732 GPR22 DKFZP761C1711 GPR32 ADAMTS9-AS2 LOC283112 THSD7A BLTP3B FBXL5 LOC100509302 INSM1 NRXN2 NEUROG1 EDRF1 RPAIN TOX3 HHIP CREM DCTN1-AS1 BAG4 COL3A1 FAM209B KRTAP19-3 EREG FOS
ASNS OLFML1 OSM RPS6KA2-AS1 CXCL3 EPHA6 LOC100131662 PON2 ARHGAP24 NCCRP1 RBMXL2 ZNF175 CCN6 KDM4C ABCA13 BOLA3-DT ACACA LOC283475 SCEL SPTBN1 CNTN1 PTGS2 ZNRF1 CFHR3 POLK
CCBE1 DUSP2 ZNF101 LOC100287432 LOC728853 KERA COL8A1 SPRED2 H4C11 NRK C14ORF184 ASB4 C6orf62 PAPPA MIPOL1 MALRD1 JMY TSPAN8 ZNRD2 LHX4 FBN2 ZNF595 LOC100510495 THADA FLJ32742
UBE2DNL1 LOC100287808 EPM2A LRRIQ1 EIF1 PHOX2B UQCC2 EPPIN CCDC83 MYLK3 FOSB RNF103 TMIE PIGK LIPJ ST7-OT4 CDKN2A SRGN MMP20 SMARCA1 B4GALNT2 CHD7 ZNF165 GULP1 LOC100288092
PARPBP SSPN C1orf53 HORMAD1 SPAG11A ETNK1 CFAP221 NPAS3 SSX4 HCG4B STK38 ITGB8 CCL3 DOP1A SKP2 POPDC2 MGAT4A LHX8 EGR2 PLCG2 C9orf72 SLC36A1 CNST LOC285000 CSMD3
GABRA5 EGR3 KRTAP2-4 IDS WDR20 PCIF1 ARIH2OS EHD4 RPS27L AKAP9 OR2L2 LOC100131298 METTL15 FMNL2 NPL ROBO2 RIMBP2 ZFHX4-AS1 LOC728804 TNP2 SDK1 LOC339788 PTPRB SLC46A1 LOC440117
PKIB CXCL8 AKR1C4 ADAM7 PDE10A NEGR1 TRIM64EP LOC100506777 IGSF21 UBE3C UGGT2 MCHR1 FSIP1 H3-3B TM4SF18 CCNB1 LOC100287015 LINC00474 SLC10A4 BCL10 FST LOC440346 LMBRD2 ID4 IFT70A
SERAC1 ZBTB24 DNAJC2P1 RPS6KA5 FCAR BABAM2-AS1 SOX7 GLE1 TCF24 FGF7 FIGN RBFOX3 SORBS1 BCO1 JUN IRF4 PRO1804 ABCA9 MCCC2 CADPS NR4A2 YAP1 RSU1 MST1 DUSP1
ELMOD3 DDX28 ASMT NELL1 NPHP1 WIPF1 SOCS3 GPHN EGR1 UBAC2-AS1 TBC1D8B

Down-regulated or lower (377):
LOC728853, HUWE1, CASP8AP2, ARL10, KNL1, KCNMB2, CSNK1G1, SLITRK6, LOC401052, ISL1, LOC727849, SLC25A53, TRIM9, GREB1L, SCEL, PABPC5, RHOC, TMEM86A, NDUFA10, WNT9A, LOC285500, CEP104, SPEF2, LOC344595, ARHGAP32,
ZNF568, C1QTNF7, GPR87, LOC100505964, HPYR1, MLIP, BTBD9, CASZ1, GRIK2, LCOR, SIX2, TNRC6C, PAX1, ERC2-IT1, MAOA, ARHGEF10, HMGCLL1, LINC00226, ZNF709, C18orf15, SERTAD4, AMACR, OCLN, CARD11, FOXR1,
TNFSF14, SLC25A21, DEUP1, PLPP4, LOC414300, ABI1, TM4SF1, ZIC4, KMT2A, TMEM178A, ZNF479, AFG1L, ESRG, BORCS8, PTN, CEACAM5, GGA2, PABPC4L, FAM161A, PARD6B, DLGAP4, ZNF674, LRRIQ3, TM4SF5, NOL12,
SLC6A2, KBTBD8, TNC, LOC100505801, ASMTL-AS1, KCNE3, HSPD1, LOC100509195, MLXIP, ZNF257, DMP1, ESYT3, SUGT1P1, SLC25A27, MRPL20, SMIM14, ATP5MF, TMEFF2, SMDT1, CELA3A, SSR3, LIPA, KCNT2, PRDM5, RAD21L1,
AMOTL1, OR8G2P, FGA, ZNF19, SLC9A7, HSPA9, THRAP3, GIMAP8, CERNA1, PLEKHA8, CACUL1, CCDC70, ANKRD18A, MATCAP2, MYO6, RBMX, CDKN2B, MARCHF1, SLC44A3, CNTN6, KIF2A, CLK4, CEP112, NDUFB6, MYO18B,
BAIAP2, ANKRD33B, C5orf24, PLSCR2, MUC20, POSTN, C5orf46, PEX5L, LOC221272, LOC646588, OPALIN, SERPINB7, KBTBD6, ZNRF2P1, MCMDC2, DSCR10, AQP4, TMEM217, GRIA4, TSLIG3A, FBF1, SPTAN1, LINC02693, DOCK1, CRH,
PTPRR, TMC5, SCG3, DNAJC28, ENAH, FLJ13773, TPM1, GLOD5, APOB, PHLDA1, THPO, EEF1G, AKR1C2, UGT2B15, ZNF625, TTBK2, NDST4, LOC100130111, RTKN2, TK2, LOC100272228, CT45A2, LINC00518, TAS2R4, DNALI1,
AHCYL2, LIPJ, CALD1, MOG, DDR2, LOC152742, NAGS, PCDHB14, MSX1, CFAP91, DNAH6, LEKR1, AP1S3, FOXN3, F11, MFSD7A, STATH, PLEKHA6, RWDD2A, ZFP353, SLC30A8, COX17, KIF14, SOX5, FLVCR2,
CBY3, MCM10, ANKS1B, TFPI, FBXL21P, ENOX2, LRRC31, DNM1P35, HPRT1, CHM, TMEM51-AS1, CLTB, TF, DOP1B, ANGPT2, DNAJC22, OLFM3, LINC00330, RSRP1, OR9A1P, CARD14, DNAAF4, PHLDB2, ZNF780A, PCDHB13,
B930041F14RIK, FBLN1, RHBDL3, LOC646014, NLRP2, GBA2, TNP1, BMAL2, MYT1L, LOC100506403, ST8SIA6, TRMT10A, HS6ST2, JAG1, TRIM69, ITPR1-DT, FLJ35816, FRZB, LOC100506083, LOC145945, LOC100506258, NPSR1-AS1, RAB3IP, PFDN6, PAWR,
LINC00606, GARIN2, MTSS2, LOC284661, TSFM, LINC01193, ASCL3, SERPINB13, WHR1, FLJ33544, MECOM, ITPKC, MCF2L2, CCDC184, CPS1, ART3, LOC286299, CDH19, SNX24, MBL2, GPR50, FGFR2, SDCBP2-AS1, NECTIN2, DCUN1D4,
PER2, LOC283682, MFAP3, UQCC5, SRC, NUP62CL, LOC100286987, ZNF347, TNPO1, NPRL2, DELEC1, SPOCD1, NEBL, SERPINF2, IGF2BP2-AS1, PWRN1, LOX, HPSE2, SLC12A1, KIF6, SYNPO2, PAK5, LOC400456, PASD1, SOBP,
SPRR1B, TEKTL1, ZNF702P, LOC338963, IRF5, ART1, HSD17B1, FAM149B1, TAT, FUT8-AS1, ZNF554, CDC14B, PCDH7, KRT7, LDLR, TAS2R19, SYN2, DUSP8, TNRC18, LOC100506413, WWOX, ADAMTS1, ZNF649, NRP1, LINC00674,
PLGLB2, CCDC30, SPATA31F2P, PLCXD3, ZSCAN30, MTRF1L, RBMY3AP, RPS24, DKFZP434C153, GHSR, ZNF396, PDE6B, LOC63920, GIMAP6, NPAS3, CYP39A1, OR7A10, DST, TRPC2, SLC5A12, IRGC, TRIM4, ESRRB, CADM2, ATP2B2,
CIRBP, PLPP3, AFDN, IGSF9B, AOPEP, RAB7A, LOC100996601, ELMOD2, MIA2, JAM3, PBX1, GALNT13, IKZF1, ZNF557, AVL9, MAS1, LINC01122, GPR149, PDGFC, PARS2, TYR, HYDIN2, STEAP1, CREBZF, ENOX1,
LOC257358, KCNJ2-AS1
